Organism: Homo sapiens
Source: Enrichr library LINCS L1000 Chem Pert
Set type: genes differentially expressed after treatment with a drug or compound
Resource: https://clue.io/

Up-regulated or higher (7):
- EED (embryonic ectoderm development)
- FOLH1 (folate hydrolase 1)
- TGFBR2 (transforming growth factor beta receptor 2)
- PAFAH1B3 (platelet activating factor acetylhydrolase 1b catalytic subunit 3)
- NR1H2 (nuclear receptor subfamily 1 group H member 2)
- SATB1 (SATB homeobox 1)
- BCL6 (BCL6 transcription repressor)

Down-regulated or lower (7):
BAD BMAL1 GPATCH3 ITGB5 LINC00588 NUP133 OXCT1

Gene set: CPC020 VCAP 24H-pyrimethamine-10.0
